Organism: Homo sapiens
Source: CM4AI KOLF21J CRISPRi Gene Perturbation Atlas, Harmonizome

Up-regulated genes (219):
ACADL, ACVRL1, ADAD1, AGR3, AGT, AKNAD1, ALOX15B, ALYREF, ANGPTL5, ANKRD33, ANKRD61, ANKS4B, APOBEC1, APOL6, ARHGAP11A, AVPR2, B3GALT1, BDKRB2, BTBD19, C1orf162, C1orf53, C1QTNF8, C20orf204, CA5A, CALCA,
CAMK2A, CARD9, CASR, CBLN3, CCDC27, CCDC70, CCNA1, CCNI2, CD28, CDC20B, CDC45, CDH17, CEACAM20, CER1, CFAP206, CHEK2, CHRD, CHRNA2, CLEC4D, CLEC5A, CMPK2, CNTFR, COL20A1, CRB1, CYP2A6,
CYP4A22, DEFB124, DEGS2, DHRS9, DLL4, DMWD, DNAH11, DNAI7, DNAJB4, DRC5, EDN2, EFCAB9, EHF, EIF4E1B, ERICH3, ESR1, ETS1, FAM240C, FAM3D, FBXO38, FCER1G, FGL2, FHL5, FHOD3, FN3K,
FOXC1, FSAF1, GAS2L2, GBA3, GCOM1, GDAP1L1, GDF6, GET4, GFAP, GIP, GOLGA8M, GPR135, GPR55, GTF2A1L, H1-6, HAND1, HDGFL2, HERPUD1, HOOK1, IGFL3, KCNC2, KCND3, KDM4B, KHDC3L, KIF14,
KNG1, LCP2, LGALS7B, LIPF, LOC124903233, LPO, LRG1, LRRC63, LRRC9, LY96, MAGEA4, MAGED4, MCHR2, MDFIC2, MICOS10-NBL1, MMP12, MOV10L1, MRPL19, MRPL55, MTERF2, MYL10, NACA2, NAPSA, NDUFV3, NEK4,
NES, NGDN, NIPAL2, NKX6-3, NMBR, NOTCH2NLR, NPIPB8, NUDT16L1, NXPE1, OCM, OCM2, OR1D2, OR2AG1, OR52B6, OTUD6A, P2RX7, PANO1, PBXIP1, PGBDF, PLCD4, PLIN1, PNLIPRP1, POLR1D, POPDC2, POSTN,
PRDM12, PRPH2, PTCRA, PTGER2, PTPN4, PXT1, RAET1E, RGL2, RGR, RGS4, RNASE9, RRH, RRP12, RS1, RTKN, SAG, SELP, SHC2, SIGLEC15, SLC22A11, SLC28A1, SLC34A2, SLC45A2, SLC6A17, SLC6A18,
SLC9C2, SLFN11, SLITRK3, SMAD9, SMIM47, SOX30, SRMS, ST18, TACR2, TAS2R13, TAS2R43, TAT, TBCEL, TBPL2, TCHH, TCL1A, TESMIN, TGM1, TINF2, TK2, TM4SF20, TMEM175, TMEM18, TMPRSS11F, TOX4,
TRIM77, TRPC5OS, TTC19, TTC8, TYROBP, UBE2QL1, UGT2A1, ULBP3, UNCX, USH1C, VBP1, VTCN1, VWA3B, WNK4, WNT16, ZMYND10, ZNF268, ZNF274, ZNF324

Silenced gene: ABCC10
